TYW5
Homo sapiens, Harmonizome dataset CM4AI KOLF21J CRISPRi Gene Perturbation Atlas

tRNA-yW synthesizing protein 5 (NCBI Entrez Gene Database, 129450)

Set type: gene perturbation
Association: gene-gene perturbation associations by differential expression of gene A following perturbation of gene B
Measurement: gene expression by RNA-seq

Increased expression (212):
KLF4, TAS1R1, LAMP5, GNA15, SPDYE11, NUTM2A, FLI1, ENPP6, PAG1, NAPSA, CHADL, AKAP14, OTOP2, ABCC11, CSP2, PSTPIP1, CPNE8-AS1, PITX3, MYOT, LOC124903233, CCNA1, IL17B, C1orf141, MS4A15, UMODL1,
RAB7B, BSX, PTGS1, UNC45B, TCAF2, FAM3D, SHCBP1L, GABRA4, RBP3, KCNE1, TMEM89, ZNF648, ANXA2R, EPHB3, HAS1, IL18R1, CHRNA10, CD34, ABCA4, THEMIS, FAM181B, ETV7, SETSIP, COL15A1, S100A2,
DKK2, KIF2B, ADAMTSL5, TUBB1, HSD3B2, AWAT2, MYH13, SLC9A3, LOC124901449, EXOC3L4, LTA, NDP, CSAG3, FAM228A, ZNF705A, ADRB1, OTOR, NSG2, ATP5MGL, TERB1, H2BW1, LHFPL7, ERVFRD-1, CLDN9, PRB2,
KCNJ9, AADACL4, GJB3, PNMA5, HORMAD1, TMEM176B, ASB15, COL20A1, COX4I2, P2RY6, SLC22A16, PVRIG, PRKAG3, DNAI1, PTTG2, IL12RB1, CCIN, C20orf204, VNN2, P2RX6, CLEC7A, PLA1A, CT55, ZMYND12, C20orf144,
TEX12, TCF21, FIGLA, RAD9B, UTS2R, SEC14L3, FBXO39, VWA3B, WFDC6, CLDN34, NPHS2, CDH19, OR56A3, RANBP3L, EMP1, GLYATL3, KRT3, DRD2, LMOD2, FZD1, RP1, TSPYL6, DLX3, ALLC, CCNI2,
SRD5A2, LYZL1, GOLGA8R, GCNT3, IL37, GALNTL5, GSTA1, WFDC9, LAMP3, EPO, PSORS1C1, SLC7A4, FADS6, SLITRK1, ROM1, MMP3, TF, NPAS4, FLG2, LIF, SDS, APOBEC3G, ADPRH, DUSP26, TIE1,
BCL2L10, CDIP1, HGSNAT, ALDH9A1, MLIP, LINGO3, RNF17, MDGA1, GABRB1, DRC1, STAR, TNN, PRR14, DCAF10, MOCS2, RNF31, CHRNA1, DNAH2, POT1, LAT2, WTAP, OPRK1, SLC7A6OS, MRPS12, IL10RB,
PCDHB3, CRYBG3, CZIB, VPS4A, LRIG3, ZSWIM3, MAGED4, LBHD1, KCNH4, DUSP22, SDHB, ZBTB7A, SNX12, BACH1, ZFP69B, PTGER2, TREH, C2orf69, SNAPC2, HOMEZ, GOT1, MCM10, MXRA7, GCLM, OPLAH,
CCDC85A, CTTNBP2NL, DUS3L, CCT6B, AAR2, EAPP, CEP120, ASAP2, IFRD1, CYTL1, TBL1XR1, GPATCH2L

Decreased expression (100):
- ZDHHC11B (zDHHC palmitoyltransferase 11B (putative))
- EPOP (elongin BC and polycomb repressive complex 2 associated protein)
- SPMIP4 (sperm microtubule inner protein 4)
- IKZF3 (IKAROS family zinc finger 3)
- PLSCR2 (phospholipid scramblase 2)
- TM4SF1 (transmembrane 4 L six family member 1)
- RRAD (RRAD, Ras related glycolysis inhibitor and calcium channel regulator)
- TMEM100 (transmembrane protein 100)
- LGALS9 (galectin 9)
- TSHZ1 (teashirt zinc finger homeobox 1)
- GSTT2 (glutathione S-transferase theta 2 (gene/pseudogene))
- PCDHGA11 (protocadherin gamma subfamily A, 11)
- TOMM20L (translocase of outer mitochondrial membrane 20 like)
- ZC3H11C (zinc finger CCCH-type containing 11C)
- NXPH4 (neurexophilin 4)
- SLC26A9 (solute carrier family 26 member 9)
- CFAP157 (cilia and flagella associated protein 157)
- DEPP1 (DEPP autophagy regulator 1)
- CFAP65 (cilia and flagella associated protein 65)
- SPRR2F (small proline rich protein 2F)
- CYP2C8 (cytochrome P450 family 2 subfamily C member 8)
- OR2A14 (olfactory receptor family 2 subfamily A member 14)
- SYT15 (synaptotagmin 15)
- MIA (MIA SH3 domain containing)
- CATSPERD (catsper channel auxiliary subunit delta)
- SPDYE6 (speedy/RINGO cell cycle regulator family member E6)
- TRPM5 (transient receptor potential cation channel subfamily M member 5)
- AMER2 (APC membrane recruitment protein 2)
- ART1 (ADP-ribosyltransferase 1)
- NIM1K (NIM1 serine/threonine protein kinase)
- IER5L (immediate early response 5 like)
- CLRN1 (clarin 1)
- PTGDR (prostaglandin D2 receptor)
- WFDC8 (WAP four-disulfide core domain 8)
- TSPAN16 (tetraspanin 16)
- THRA (thyroid hormone receptor alpha)
- ADRA1A (adrenoceptor alpha 1A)
- ARHGEF38 (Rho guanine nucleotide exchange factor 38)
- TMEM221 (transmembrane protein 221)
- SHROOM1 (shroom family member 1)
- ATP5MC3 (ATP synthase membrane subunit c locus 3)
- ZP3 (zona pellucida glycoprotein 3)
- PSMA7 (proteasome 20S subunit alpha 7)
- DRC3 (dynein regulatory complex subunit 3)
- FIG4 (FIG4 phosphoinositide 5-phosphatase)
- KCNS3 (potassium voltage-gated channel modifier subfamily S member 3)
- MAP7 (microtubule associated protein 7)
- TLR2 (toll like receptor 2)
- TESK1 (testis associated actin remodelling kinase 1)
- FYTTD1 (forty-two-three domain containing 1)
- NEURL1B (neuralized E3 ubiquitin protein ligase 1B)
- RPH3AL (rabphilin 3A like (without C2 domains))
- SIRT4 (sirtuin 4)
- OLFML2A (olfactomedin like 2A)
- ZNF587 (zinc finger protein 587)
- MYCN (MYCN proto-oncogene, bHLH transcription factor)
- ARL2BP (ARF like GTPase 2 binding protein)
- FAM186B (family with sequence similarity 186 member B)
- PPP1R1B (protein phosphatase 1 regulatory inhibitor subunit 1B)
- ATG4D (autophagy related 4D cysteine peptidase)
- EPHA7 (EPH receptor A7)
- GOLGA8A (golgin A8 family member A)
- ZNF487 (zinc finger protein 487)
- RNF180 (ring finger protein 180)
- TP53BP1 (tumor protein p53 binding protein 1)
- FUNDC1 (FUN14 domain containing 1)
- TCF4 (transcription factor 4)
- ERN2 (endoplasmic reticulum to nucleus signaling 2)
- PCDHA4 (protocadherin alpha 4)
- ZMYM1 (zinc finger MYM-type containing 1)
- JMJD1C (jumonji domain containing 1C)
- YAF2 (YY1 associated factor 2)
- GSTO2 (glutathione S-transferase omega 2)
- CYP19A1 (cytochrome P450 family 19 subfamily A member 1)
- OLFM3 (olfactomedin 3)
- ANO1 (anoctamin 1)
- NCF2 (neutrophil cytosolic factor 2)
- FRZB (frizzled related protein)
- GYPE (glycophorin E (MNS blood group))
- C19orf38 (chromosome 19 open reading frame 38)
- SPINT4 (serine peptidase inhibitor, Kunitz type 4)
- TTC29 (tetratricopeptide repeat domain 29)
- TCP11L2 (t-complex 11 like 2)
- RUNX2 (RUNX family transcription factor 2)
- SAR1B (secretion associated Ras related GTPase 1B)
- PQBP1 (polyglutamine binding protein 1)
- INAFM1 (InaF motif containing 1)
- CACNA2D1 (calcium voltage-gated channel auxiliary subunit alpha2delta 1)
- ATP11A (ATPase phospholipid transporting 11A)
- SNTG2 (syntrophin gamma 2)
- PDSS1 (decaprenyl diphosphate synthase subunit 1)
- TMEM38B (transmembrane protein 38B)
- EEFSEC (eukaryotic elongation factor, selenocysteine-tRNA specific)
- CHPT1 (choline phosphotransferase 1)
- AFF2 (ALF transcription elongation factor 2)
- VEZT (vezatin, adherens junctions transmembrane protein)
- APOL2 (apolipoprotein L2)
- STRADB (STE20 related adaptor beta)
- FOXP1 (forkhead box P1)
- ATAT1 (alpha tubulin acetyltransferase 1)
